# CPC006 HT29 6H-auranofin-10.0

Organism: Homo sapiens
Source: Enrichr library LINCS L1000 Chem Pert
Set type: genes differentially expressed after treatment with a drug or compound
Resource: https://clue.io/

Up-regulated or higher (78):
ASMTL, REG1CP, LAP3, EN1, PHKB, UBE2C, CACFD1, RNF167, HSPH1, ARL6IP1, SUB1, ACTG1, ARHGEF3, DDX28, ANK1, APBA1, MELK, ARHGAP35, COPZ1, UBQLN2, CDH3, IGHM, DSG2, C11orf71, ATP11A,
ACSBG1, ZNF586, AP1M2, SLC14A2, HSP90B1, CCR9, APOOL, SH3BP5, ASIC2, SUV39H1, ADAM17, ADH5, HEBP1, SOX11, GABRB3, CCL25, SLC25A13, DICER1, HLF, OR10H2, CARMIL1, CYLD, FOXC2, AASS, UTP14A,
CDC45, ERG, EPOR, CDC40, PCDH7, KIF18B, PHGDH, APOE, HLTF, C11ORF48, CD84, NOP16, CCDC59, HNF4G, SLC27A3, KLHL21, CCL19, FLT1, POLG2, CEP104, JPT2, ARHGAP33, PTK2B, PRCP, DMWD,
CEP85, MTHFD2, AP2S1

Down-regulated or lower (58):
ACTB, ADK, ALX3, ANAPC5, API5, APP, ARHGAP33, ARID3B, ATF6, BEX4, BLTP2, CACNA1I, CACNA2D1, CCDC33, CES3, CLINT1, CNOT4, COG4, COPB2, CYP11A1, CYP4A11, DDB2, DEGS1, DUSP3, EFCAB14,
EYA2, FCGBP, HAND2, HTR3A, IDH2, IDUA, IFT74, IL16, KHDC4, KIAA0509, KIAA0513, KIF5B, LDAH, LDHC, LIPA, LPCAT4, MAPKAPK2, NAV2, NRF1, NRSN2, NRTN, NUS1P3, OXCT1, PPP2R5D, PSMD10,
RECK, SATB1, SKIC2, SMNDC1, SPAG7, STAT5B, TMCO1, TP53BP1
